Organism: Homo sapiens
Source: Harmonizome dataset Tahoe Therapeutics Tahoe 100M Perturbation Atlas
Set type: drug perturbation
Association: gene-drug perturbation associations by differential expression of gene following drug perturbation
Measurement: gene expression by RNA-seq

Increased expression (100):
HSP90AB1 HDAC9 TRIO MYH9 EEF2 HSP90B1 HSP90AA1 SPTBN1 CADM1 HIVEP2 EEF1A1 PLOD2 NPM1 TIPARP ARRDC3 P4HA1 NEDD4L LOC102724023 GBE1 RUNX1 ETS1 GOLGB1 ASPH ZSWIM6 CLTC
TXNRD1 APLP2 MORF4L2 BIRC3 CANX LDHA SDC4 PABPC1 PGK1 GOLGA4 RAB7A MKI67 TPM3 YBX1 HUWE1 UBA6 EPB41L2 CD44 TNIP1 PRELID2 USP9X STAT1 PPP1R15A RBMS3 PGM3
CRIM1 GLS2 SMAD3 DCBLD2 SOX9 BNIP3 SPAG9 PRKDC CREB5 SNX9 NAV2 RPL4 TRIP12 ABTB2 TNFAIP3 ZBTB38 IRF1 PDE10A SMG1 SOD2 RYBP YWHAE IPO7 ALCAM LAMP2
KIAA1217 PDIA3 NFE2L2 AHNAK CALR HSPA8 MXI1 CXCL8 MT2A IARS1 MBNL1 ATF3 HNRNPA2B1 HNRNPA1 ARFGEF3 FRMD5 SHB TLN1 IL6ST ANXA2 BRD2 EEF1G RBFOX1 FNIP1 PCLO

Decreased expression (100):
VIM, TPT1, BICC1, HLA-B, ABCA1, ZMYND8, CTSD, IGFBP3, FBXO32, WSB1, FTL, MARCKS, VCL, PAPPA, TMSB10, NDRG1, CTSB, C3, GLIS3, IMMP2L, RPL35A, AGAP1, FN1, HLA-A, FRMD4A,
SCD, RAI14, SPARC, PTPN12, COL6A3, RPL37A, ADM, ARL4C, IFI6, ZFP36L1, TIMP2, RPL23, ACTG1, PTMA, ENO2, TFPI, CDH13, GPC6, ATRX, FTH1, IFIT3, ITGA3, RPLP2, SLC38A2, CPPED1,
BMPR2, GNAS, KLHL24, RPS13, RPL9, RPS21, COL1A1, COL6A1, TANC2, GNB1, KPNB1, PLIN2, NT5C2, CALD1, SOX4, TNRC6B, HLA-E, GDF15, IGFBP7, RPL31, TPM4, INSR, RPS29, MMP12, KLHL5,
NAV1, KHDRBS1, B4GALT5, SDK1, KLF7, EGFR, NABP1, RAD51B, CTSA, DIAPH2, FBXO11, HMGA2, SOX5, SLC38A1, AKT3, SUPT3H, S100A9, RPL38, ISG15, UGCG, SIPA1L1, DENND5B, P4HA2, NPC1, DDIT3

Gene set: MK-3903_SNU-423
MK-3903 perturbation in SNU-423 cell line (Tahoe Therapeutics)
